Gene set: MK-8353_SW48
Species: Homo sapiens
Database: Harmonizome dataset Tahoe Therapeutics Tahoe 100M Perturbation Atlas
Description: MK-8353 perturbation in SW48 cell line (Tahoe Therapeutics)
Set type: drug perturbation
Association: gene-drug perturbation associations by differential expression of gene following drug perturbation
Measurement: gene expression by RNA-seq

Increased expression (100):
HSP90AA1, LAMA4, ITGA2, EGFR, RCOR1, ACTG1, HSP90AB1, EMP1, EGR1, AHNAK, ANXA2, HSP90B1, IMMP2L, ITPKC, YWHAZ, HSPD1, SNX9, KLF5, SYNE2, FLOT1, HMGA2, EEF1A1, LAMC2, CLIP2, DSPP,
SGMS2, BIRC3, LOC102724023, PPP3CA, ITGA6, TPM4, ATXN1, VCL, CCSER1, NUP50, ITGB1, MACF1, PLAUR, EZR, CANX, PDIA3, SGPP2, EXOC4, CREB5, OSBPL10, HSPA8, ZSWIM6, JARID2, ABR, PHLDA1,
SEPTIN9, ZFP36L1, FOS, SEC31A, FHL2, AKAP13, MYO5B, SET, SLCO1B3-SLCO1B7, NFKB1, PABPC1, POTEF, RPL4, CD9, PERP, FRAS1, USP9X, ARHGAP42, BPTF, HERC4, LMO7, ATP2B1, CDCP1, MPRIP, KLF6,
P4HB, ENO1, EXT1, HIVEP2, PRKDC, DSC3, LAMB3, MBOAT2, EIF4G2, CUX1, LRBA, HOMER1, NFE2L2, SH3RF2, EFNB2, DOCK5, RPL17-C18orf32, TRAF3, AKAP9, PATJ, GATAD2A, SCFD1, LRRFIP1, TOP2A, FHIT

Decreased expression (100):
- CD55 (CD55 molecule (Cromer blood group))
- RNF43 (ring finger protein 43)
- TPT1 (tumor protein, translationally-controlled 1)
- RPL35A (ribosomal protein L35a)
- TMSB10 (thymosin beta 10)
- TOP1 (DNA topoisomerase I)
- PPP2R2A (protein phosphatase 2 regulatory subunit Balpha)
- MT2A (metallothionein 2A)
- RPS24 (ribosomal protein S24)
- GOLGA4 (golgin A4)
- RBM25 (RNA binding motif protein 25)
- NDRG1 (N-myc downstream regulated 1)
- TAF1D (TATA-box binding protein associated factor, RNA polymerase I subunit D)
- RPL26 (ribosomal protein L26)
- RUNX2 (RUNX family transcription factor 2)
- TXNRD1 (thioredoxin reductase 1)
- COG5 (component of oligomeric golgi complex 5)
- HSPA5 (heat shock protein family A (Hsp70) member 5)
- KDM6A (lysine demethylase 6A)
- HLA-B (major histocompatibility complex, class I, B)
- USP3 (ubiquitin specific peptidase 3)
- ZMYM2 (zinc finger MYM-type containing 2)
- NT5DC3 (5'-nucleotidase domain containing 3)
- PALS2 (protein associated with LIN7 2, MAGUK p55 family member)
- CD36 (CD36 molecule (CD36 blood group))
- LRP8 (LDL receptor related protein 8)
- STRN3 (striatin 3)
- RPS29 (ribosomal protein S29)
- OSBPL3 (oxysterol binding protein like 3)
- HNRNPH1 (heterogeneous nuclear ribonucleoprotein H1)
- PUM2 (pumilio RNA binding family member 2)
- RPL37A (ribosomal protein L37a)
- BRWD1 (bromodomain and WD repeat domain containing 1)
- RPL11 (ribosomal protein L11)
- RBPJ (recombination signal binding protein for immunoglobulin kappa J region)
- RPS13 (ribosomal protein S13)
- AGAP1 (ArfGAP with GTPase domain, ankyrin repeat and PH domain 1)
- MSI2 (musashi RNA binding protein 2)
- RFX7 (regulatory factor X7)
- NAMPT (nicotinamide phosphoribosyltransferase)
- PNISR (PNN interacting serine and arginine rich protein)
- RBM39 (RNA binding motif protein 39)
- RPL36 (ribosomal protein L36)
- NFIA (nuclear factor I A)
- THSD4 (thrombospondin type 1 domain containing 4)
- WDR43 (WD repeat domain 43)
- EWSR1 (EWS RNA binding protein 1)
- TBL1XR1 (TBL1X/Y related 1)
- CMSS1 (cms1 ribosomal small subunit homolog)
- NPEPPS (aminopeptidase puromycin sensitive)
- MDM2 (MDM2 proto-oncogene)
- TRIO (trio Rho guanine nucleotide exchange factor)
- PTBP2 (polypyrimidine tract binding protein 2)
- RPL9 (ribosomal protein L9)
- FAM3C (FAM3 metabolism regulating signaling molecule C)
- AOPEP (aminopeptidase O (putative))
- MGAT5 (alpha-1,6-mannosylglycoprotein 6-beta-N-acetylglucosaminyltransferase)
- ANKRD28 (ankyrin repeat domain 28)
- OGA (O-GlcNAcase)
- ANKRD11 (ankyrin repeat domain 11)
- ZFAND3 (zinc finger AN1-type containing 3)
- FNDC3B (fibronectin type III domain containing 3B)
- G2E3 (G2/M-phase specific E3 ubiquitin protein ligase)
- WAC (WW domain containing adaptor with coiled-coil)
- AREG (amphiregulin)
- LUC7L2 (LUC7 like 2, pre-mRNA splicing factor)
- MAP4 (microtubule associated protein 4)
- RNF145 (ring finger protein 145)
- TRA2A (transformer 2 alpha homolog)
- SLC25A36 (solute carrier family 25 member 36)
- SREK1 (splicing regulatory glutamic acid and lysine rich protein 1)
- RPL13A (ribosomal protein L13a)
- PAN3 (poly(A) specific ribonuclease subunit PAN3)
- RPS21 (ribosomal protein S21)
- RPS3 (ribosomal protein S3)
- WDR45B (WD repeat domain 45B)
- USP24 (ubiquitin specific peptidase 24)
- XPO7 (exportin 7)
- NGLY1 (N-glycanase 1)
- NAP1L1 (nucleosome assembly protein 1 like 1)
- SLC7A11 (solute carrier family 7 member 11)
- CAMKMT (calmodulin-lysine N-methyltransferase)
- EIF4A2 (eukaryotic translation initiation factor 4A2)
- IARS1 (isoleucyl-tRNA synthetase 1)
- NBAS (NBAS subunit of NRZ tethering complex)
- TOMM7 (translocase of outer mitochondrial membrane 7)
- SEC24D (SEC24 homolog D, COPII component)
- ELP2 (elongator acetyltransferase complex subunit 2)
- VPS36 (vacuolar protein sorting 36 homolog)
- CNOT2 (CCR4-NOT transcription complex subunit 2)
- COPB2 (coat protein complex I subunit beta 2)
- GDF15 (growth differentiation factor 15)
- TNFRSF10B (TNF receptor superfamily member 10b)
- SLMAP (sarcolemma associated protein)
- NEMF (nuclear export mediator factor)
- EIF3E (eukaryotic translation initiation factor 3 subunit E)
- S100A9 (S100 calcium binding protein A9)
- OXR1 (oxidation resistance 1)
- ASNS (asparagine synthetase (glutamine-hydrolyzing))
- PDIA5 (protein disulfide isomerase family A member 5)
